Gene set: CPC007 A375 6H-ncgc00188530-01-10.0
Species: Homo sapiens
Database: Enrichr library LINCS L1000 Chem Pert
Set type: genes differentially expressed after treatment with a drug or compound
Resource: https://clue.io/

Up-regulated or higher (156):
CLCC1, BCAN, LOXL1, CAT, DECR2, BSPRY, SLC27A3, HCG4, MPIG6B, REEP5, CA12, AASS, ARHGAP35, PAN2, SYNGR3, UBQLN2, HSP90B1, PKP3, ZRSR2, CLEC16A, HNF4G, APOO, NABP1, HES1, EN1,
CRY2, ERLIN1, PTPRF, ITGB5, GAPDH, CDC45, ALDH3A1, C5, PAGR1, CD44, DYNC1LI1, HFE, CCR9, AKAP9, AP2S1, APOE, ARHGAP33, VWA7, HOMER2, PRCP, PXMP2, CCND1, RGS9, OR10H2, MAGOHB,
CDHR1, COPZ2, BAP1, POLD4, CALM3, BBS4, BTNL2, CAPN10, NOTCH1, PRC1, FAIM, HEMK1, DSG2, AKR1B1, ELAC2, RITA1, P4HA2, KIF5C, NR0B1, FOXC2, BCL2L14, HSPH1, ABCA5, TWF2, CCDC25,
NRG1, TAF4, SIRT3, CTBP1, NFIB, IGHM, KLHL26, DMAC2, CCDC59, MELK, PKLR, ASRGL1, CMAS, ANXA4, NREP, BIN2, UBE2C, CDH3, KLHL21, BTF3P11, HADHA, AQP1, CRKL, CNTN1, AGGF1,
CCL25, H4C4, CGREF1, SMC1A, ACTG1, AURKB, NOLC1, EGFR, PTK2B, ZNF839, NPR2, PHGDH, CFH, GLP2R, RPL18, EDEM3, LAP3, BCLAF1, CRIM1, ANK1, REG1CP, CAMKK2, HSPG2, BATF, DRD3,
PMM2, KCNN1, DICER1, COL1A1, MNAT1, ADH5, LAMB4, NR0B2, AKAP8L, TLCD3A, AMZ2, RRAGA, HSD17B11, EPOR, C6orf62, NUSAP1, ETV2, JPT2, ACO2, CDH15, ATP11A, PPP1R14B, DAP, C11orf71, ABR,
HLTF, ZNF586, ICAM3, NPTN, HIGD1B, ABHD2

Down-regulated or lower (49):
PDGFRA, SESN1, ATP6V1D, CDK16, DCAF8, TMEM230, BCLAF1, PDE4DIP, EGFR, CTNNA1, NRTN, GABRR2, BIRC5, KIAA0509, ENPP1, DDX3X, HSP90AA1, HLA-DRA, APOBEC3A, CTAG2, ELF4, EBP, PSMG1, IREB2, TDRD3,
ALB, AAGAB, BDH1, CD164, CHD3, GZMK, LPGAT1, LINC01565, CHCHD7, ARHGAP26, CHN2, TNFRSF4, DNAH3, ELK4, EFNA4, EFCAB14, BCL7A, NRSN2, MAPKAPK2, CDC14B, COPB2, FAM234B, APMAP, CHRNA4
